Organism: Homo sapiens
Source: PTMsigDB
Category: sites that change under a treatment, curated by PhosphoSitePlus

Proteins with sites that go up (11):
- CHUK (component of inhibitor of nuclear factor kappa B kinase complex): S180 up; PMID 10195894, 18950704
- CREB1 (cAMP responsive element binding protein 1): S133 up; PMID 17429437, 17495961
- IKBKB (inhibitor of nuclear factor kappa B kinase subunit beta): S181 up; PMID 10195894, 18950704, 20450893
- MAPK1 (mitogen-activated protein kinase 1): T185 up; Y187 up; PMID 17495961, 16250012, 24269888, 24567333
- MAPK14 (mitogen-activated protein kinase 14): T180 up; Y182 up; PMID 11259436, 16449644, 16574378, 17495961, 17442957, 18950704 and 1 more
- MAPK3 (mitogen-activated protein kinase 3): T202 up; Y204 up; PMID 17495961, 16250012, 24269888, 24567333
- MAPK8 (mitogen-activated protein kinase 8): T183 up; Y185 up; PMID 16449644, 18950704, 24567333
- PTPN11 (protein tyrosine phosphatase non-receptor type 11): Y546 up; PMID 12721296, 16250012
- RELA (RELA proto-oncogene, NF-kB subunit): S276 up; PMID 17495961, 19197368
- RPS6KA4 (ribosomal protein S6 kinase A4): S196 up; PMID 17429437, 17495961
- RPS6KA5 (ribosomal protein S6 kinase A5): S376 up; PMID 16449644, 17495961

Signature: IL 1B
